LDB1
Homo sapiens, Harmonizome dataset CM4AI KOLF21J CRISPRi Gene Perturbation Atlas

LIM domain binding 1.  (NCBI Entrez Gene Database, 8861)

Set type: gene perturbation
Association: gene-gene perturbation associations by differential expression of gene A following perturbation of gene B
Measurement: gene expression by RNA-seq

Increased expression (260):
FPR1, UNC13C, SIRPB2, WT1, TKTL1, HBA1, PDE7B, PAX3, FETUB, OLIG1, TUBB1, OPRL1, RAX, MAGEA3, NANOS3, PLVAP, CCDC116, TMPRSS11F, LY86, TXLNB, CARD18, WDR87, AKR7L, DUXB, SPAM1,
PRICKLE4, NEU4, GPR26, CRYGA, ATOH1, TAS2R19, MYO16, AIRE, ASGR2, SP5, AIPL1, MYL4, OIT3, THEMIS, TREML1, SETSIP, RFX6, GIMAP4, OTUD6A, FAM221B, ADAMTSL5, MROH2B, FABP12, F2, LACTBL1,
MAGED4, GMNN, MISP, PRDM8, CIMIP1, TBXT, CENPS, SELE, ST6GALNAC2, OPRM1, ALX4, KRT86, PIRT, BDKRB1, HNF1B, ROPN1, MINAR2, RTL9, PLPP4, EXOC1L, CIMIP3, LOC128125822, AKAIN1, POU2AF2, MEIOSIN,
TPRX2, ODAPH, CATSPERZ, ELOA2, CCDC190, LRRC71, FGFBP2, OR8D4, OR7C1, CCR6, MAGEB6, CLDN5, CLDN2, CLDN9, TUBA3D, TMIE, PTPRQ, OAS3, FCER2, ANXA10, LRIT3, ABHD15, ALG10B, SAA2, MS4A13,
CDKN2A, C1QL2, CFAP45, NHLRC1, ZNF575, CCDC92, TACSTD2, PLCXD3, C5AR2, KCNA6, DNAH12, OR9A4, CXCR5, SPATA31E1, DGCR6, DUOX2, HPD, TDRD10, APOC2, OXGR1, GRIN1, TMIGD3, FZD1, SCGB1A1, SLC25A52,
RANBP3L, PCDHGB4, A3GALT2, MYF6, CNTF, ERICH4, CLEC4G, PSKH2, LRRC26, LGALS12, IGIP, KCNA5, PCDH20, CNR2, C1orf185, SMPD1, MB, GJC2, HIGD2B, DLX2, C22orf42, DRD2, MUC17, TEKT1, HELT,
SLC22A24, KLK6, CHIT1, FGG, DMRT1, GOLGA8N, CDCP2, HTR4, CCNO, PITX3, FGL2, GREM1, BPIFC, TGM1, APOA5, IRX1, PADI1, ANGPTL5, NRGN, TRIM64B, STOML3, GRAPL, FGF9, NR4A3, SLC22A6,
AMER3, ACRBP, PRDM1, NUTM2F, ABCA10, GRM6, SPNS3, HENMT1, BCL11B, RUNX3, FCRLB, FIGNL2, PEX12, ADAT3, PARVB, NDRG4, ASF1B, SMARCAD1, SOBP, KCNMA1, DPEP3, ZNF317, ANKRD7, GPN3, LDLR,
CEP162, TOR3A, TNS3, XRCC3, TMEM200A, PARD3B, SELENOI, ALDH2, RAB2B, KLHL25, PDZRN4, KCNF1, DHX32, CTCFL, CDKL3, JSRP1, LEP, TNS2, KLK4, EVI2B, SNX32, ZNG1C, SQSTM1, SLC35F5, TNKS,
MKNK1, STXBP1, ERP44, NDST3, PRR14, ZNF335, STN1, AMZ2, PGGHG, FBN3, WBP11, RAB15, TFPI2, CLDN20, OTUD7A, ARMCX5-GPRASP2, RAD1, ZNF518A, GFM2, ZFP82, ATP2B1, UNC5CL, C19orf47, SRC, FMO4,
MED30, CCDC77, FBF1, OSGEPL1, HPGD, GPR75-ASB3, PPME1, CCDC90B, QRICH1, AFTPH

Decreased expression (116):
KCNK13 SSR4 PRCD SLA CLCN1 SLC7A6 RPL10A ASB16 GOLGA8H CCDC154 PARP3 SPTBN5 SLC26A4 DLX4 GJB3 CARD6 SFN FGF18 SLCO1C1 FAM90A1 PANO1 TNMD KCNE2 SGK2 GABRB1
BTNL8 KLHL34 REP15 DDTL UTS2B CRYBA4 FMO1 ETV3L CCDC78 ERFE S100B OR2AT4 CAGE1 ZFP28 SLC22A16 LOC124900192 CAMK2B FAM163A DCBLD2 RASSF9 HSBP1L1 PRSS35 CFAP73 GPR82 TULP2
C9orf78 METTL2B TMEM255B CCDC125 RMC1 YTHDF2 PDZD7 TGFB2 GPR162 ARID3B ANP32A MED16 RUNDC3A ACTG2 PTGER3 C12orf76 NUDT12 SLCO4A1 ZNF202 RPL17 CRIPTO GPS2 SLC20A2 FBXW5 ASRGL1
DNAI1 FASTKD3 ZFHX2 SLC7A14 MORC4 RPL28 HERPUD1 UBE2S TPI1 OXSM MPLKIP RPS14 RPS10 RAB35 MAP2K1 CALB1 SFRP5 GNMT BASP1 DUOX1 RAG2 TRIB3 ALDH4A1 SNAI1 SELENBP1
SLC6A6 ALG8 INCENP SAXO2 TSPAN2 ATG2A VEGFA POU5F1 ERAP1 PEX39 SURF6 CUL3 MTFMT NANS CHGA KGD4
